Organism: Homo sapiens
Source: Harmonizome dataset Tahoe Therapeutics Tahoe 100M Perturbation Atlas
Set type: drug perturbation
Association: gene-drug perturbation associations by differential expression of gene following drug perturbation
Measurement: gene expression by RNA-seq

Increased expression (100):
AREG, ANKRD12, TMEM41B, ECT2, CUBN, ZBTB20, SMURF2, EIF1, SLC38A2, PHLDA1, NCEH1, DCBLD2, YEATS2, FBXO11, NACA, THOC2, ADAM17, ALDH1A1, ATL2, ERRFI1, RPL11, VAPA, ETNK1, PTMS, GABARAPL1,
NR5A2, PUM2, MEMO1, MED13, SLC25A3, NIPBL, RAP1B, RPL37A, KIF5B, WDR43, ARL6IP1, GNA13, ARHGAP12, LRP6, BAZ2A, LUC7L3, ANKUB1, RPS21, EIF2S2, SERPINA2, C2orf42, CDC27, KLHL24, TXNRD1, RPL37,
NEK7, FEZ2, USP15, AFG3L2, PPM1B, RPL7, CNOT4, GNAI1, RASA2, SET, CAND1, CHD1, RPS23, THOC1, MYL12A, ITGBL1, CAMKMT, TNRC6C, PNISR, USP9X, KIAA1328, RBM27, TIMM23B, PHTF2, SLC2A3,
PSME4, NDUFV2, RPL35A, TIPARP, KPNB1, BRD8, MON2, PPP2R2A, SEC22A, BLTP1, ATP13A3, EPCAM, RBM25, PPM1G, UBE2D2, RC3H1, MIER1, NLN, AP2B1, MARCHF6, SEC62, FBXW7, RPL9, WRN, DDX46

Decreased expression (100):
GAPDH, HSP90AB1, HSP90AA1, NLGN1, SCD, ANXA1, HMGA2, HSPA9, HSP90B1, PCDH7, ROBO2, ERO1A, USP34, VIM, TUBA1B, CALR, DST, HSPA5, YAP1, PFN1, RPS2, STARD4, ASPH, TPM3, IMMP2L,
ENO1, EEF2, PTMA, VMP1, FNDC3B, VDAC1, POTEF, CCN2, PABPC1, H1-0, NHSL1, CANX, ACTG1, TPI1, RAB7A, SEMA3A, HNRNPA2B1, IFIH1, TPM4, YBX1, RIMS2, TGM2, EIF4G1, CELF2, ASAP1,
AKAP12, AHNAK, TBC1D5, DEK, MAP1B, PRKDC, VTI1A, CCND1, FTH1, HMGA1, ZSWIM6, FTL, RERE, LRBA, DKK1, LRRTM4, EDARADD, CALM2, YBX3, PDIA6, S100A10, EIF4B, P4HB, ZNF804A, CUX1,
EHBP1, XPO1, MDM2, EIF4G3, AXIN2, ADIPOR2, RRM2, CCT6A, DDX3X, RASAL2, EGR1, ANXA2, APP, CSDE1, PEG10, PSMD2, ZNF207, HSPB1, FAT1, TPT1, INTS6, ARL15, SKIL, TRA2B, MACF1

Gene set: Ranolazine_A-427
Ranolazine perturbation in A-427 cell line (Tahoe Therapeutics)
